# BRD-K77935284

Organism: Homo sapiens
Source: Harmonizome dataset LINCS L1000 CMAP Chemical Perturbation Consensus Signatures
Set type: small molecule perturbation
Association: gene-small molecule associations by differential expression of gene following small molecule perturbation
Measurement: gene expression by L1000 assay

Increased expression (259):
LAMA3, FZD5, PJA1, MAPK13, TBXA2R, HSP90B2P, SHB, TRH, TPM3, RHOD, STK25, HRC, OLFML1, ADIRF, ITGB5, LYPD3, MATN3, COL10A1, MTERF3, TNNI2, SERPINA10, PIH1D1, CSRP3, SYNPO2L, MYL2,
COX7A1, ZNF395, KALRN, ABCB4, PRPH2, IL22RA1, ADGRA3, LY6G6D, AOC1, NPR2, SOX15, MANSC1, ARG1, MYOT, SH3PXD2A, KLK13, TBC1D2, GLT8D2, FKBP1B, TINAGL1, IVL, UTS2, AGL, TNFRSF1B, ECM2,
MCC, MBL1P, SNED1, WSB2, SOWAHC, CXCR4, TLK1, USP7, PPP1CA, AQP5, FBXO40, ST18, PRR4, METTL8, MTSS1, ABCA6, TMEM14A, DDN, DHX34, CALHM2, FZD10, MARCKS, F7, SPAG4, TGM1,
TCTN1, GNAT2, ITIH3, MYF6, TCF4, ACSL5, CKM, KLK11, CKMT2, SLC2A1, TMEM127, GSTM5, MFAP2, CCL16, CRCT1, UNC5B, OLA1, CRIP2, SERPINF2, SERPINC1, TNNC2, DACT1, CD248, GPX2, PTDSS1,
MYH2, ENG, TAT, NDUFA10, MYOZ1, COL5A1, TGFB3, DSE, OGFOD3, MN1, BABAM1, PLS1, DLK1, TMEM140, SEC61A2, LRCH1, MLH3, TMEM35A, FXYD1, ACTL6B, SLN, ZNF606, F10, EBF2, MFAP4,
RIMBP2, APOA1, LRRC20, F2, GPR35, CDK14, PYGM, CLDN11, RARG, ATF2, SMPX, TTN, INTS8, SERPIND1, SCRN3, ABCA11P, HTR3B, GABRA3, TMLHE, GAS2, OMD, PTH2R, FGFR3, VTN, ACKR3,
PTGER2, GCK, OLR1, CHAD, KLK12, CHST15, ELP3, CSE1L, ADRB2, KRT4, ZFTRAF1, ID2, PSMD5, AKR1C3, TNNI1, NAALADL1, COMP, FASTKD2, BPIFA1, OTUB2, SYNGR1, FCRL2, CTBP1, ASPN, KLHL41,
ENTPD3, CTAGE9, ANO3, KCNC3, MTHFSD, GHRHR, ANO1, PTGIS, NEUROD4, SIX1, SERPINF1, SLC30A10, RCAN2, ENC1, DUSP6, THAP4, SPINT3, TRDN, GLTP, SLC44A1, SPIDR, UBE2D4, NR2F6, EDNRA, PRPF40A,
PSMB10, BIRC5, COLGALT1, CYP3A5, MYL11, BIN1, PRPF31, ZC3H3, GZMH, MYO1D, CBR1, DTYMK, COL8A1, NXPH3, SPRR2B, ABCB11, FERMT1, DOK4, MYOZ2, STX18, THBS1, EPYC, WNT11, SLC5A5, ZNF423,
PPL, PRDX4, CCDC85C, TMEM74B, BRMS1, ADGRA2, FBLN1, TNNT3, AGPS, RAB40AL, OASL, TTR, MSX1, CELP, SULT2B1, ACTR3, CA3, B3GALNT1, FZD1, PRB3, ZNF132, EDAR, PEX14, KIF5A, STUM,
GJB3, ITGBL1, KLK6, CCDC92, HACL2, CD8B, NUP62, FAT4, PPP2R1A

Decreased expression (218):
VAV1, TESPA1, TTC19, CENPM, ARHGEF6, IGSF9B, KCNJ16, FBXL14, KRT81, UMOD, DOCK3, ROPN1B, CCNA2, CLDN7, HMGXB3, FAT1, BRD4, ANKRD11, ARNT2, CES3, PFKFB2, CREB3L2, CD44, SLC9A2, ENTREP1,
KCTD5, CHST11, SLC12A3, PARD3, RPGR, MUC1, PDE8B, ASTN1, IL12RB2, CSPP1, WRN, LPXN, PRKAR2B, LNPEP, ABTB2, ENOSF1, TACR1, RCAN1, FYB1, SLAMF1, FADS1, ACTL8, FCGBP, LRRFIP1, EP300,
TUBAL3, SLC27A6, PCDH9, DPP6, UBE2J1, TST, ZNF281, NBPF10, NOS2, GADD45B, SLC23A2, GRAMD1B, ASIC3, CTNND2, RGS13, ZBED4, KLHL21, CD3G, CSF2RB, TNRC6B, KHSRP, IFT27, SLC37A1, PLA2G7, ST3GAL5,
BRD1, ATF3, KCNJ5, LPIN1, RPS28, BCL7A, SCAMP5, APOE, ADAMDEC1, DMXL2, IL2RG, SLC12A1, TMED3, DGKI, C1QA, ADNP2, IL33, SLC28A2, RSPH14, LRRC23, ETF1, POSTN, TPP2, SERPINB7, TRAT1,
CNNM1, ZBTB16, CFAP45, TAF5L, ST13, CCDC47, CD1E, FABP7, POFUT2, KLF9, USP29, PVT1, SNX13, GALC, SLC1A1, CBLIF, PPARGC1A, SLC25A17, TSHR, FAM90A1, DCT, DGKD, CPVL, MARCKSL1, TTYH1,
ATP4A, FOXJ1, DTX3, ART3, TBC1D15, BMP2K, BCAN, BBOX1, MAP2K7, CASP9, DNAL4, SPHK2, GPHN, TNFAIP8, TREML2, POLG, MORC2, TMEM231, CLCNKB, INPP5K, POMZP3, AMD1, AJAP1, MYO9A, ACAP1,
PTTG1IP, THOC2, UBE2Q1, JOSD1, H4C1, CYP27B1, PLA2G2D, DRG1, SELPLG, HOXD13, CD4, TXN2, SFRP1, SLC4A4, MS4A6A, MFSD1, LINC02249, SOCS2, ICOS, DNAH9, PLD1, AQP2, SRCAP, ATXN7L3B, TFPI2,
KCNN2, RBM28, BTF3P11, EAF2, BBS4, FCER1G, NLRP2, MOCS2, TREH, CSF1R, IVD, KDM4C, ATP8B4, MLXIP, AKT3, KRT85, H2AC25, PEX11A, CARD9, FOXO3, TRIM33, LCP1, ASB7, LPP, MTMR14,
GABRP, WBP2, RBM47, FARP1, NHERF4, MOK, UBE2E1, ANKHD1, MIA, CLXN, CD3E, SF3A1, SHCBP1, DNMT1, PDIA5, TCEAL9, HDAC4, EFNA1
